Extensively Dysregulated Osteogenesis Imperfecta GSE154748 2
Mus musculus, Enrichr library RNAseq Automatic GEO Signatures Mouse

Study: GSE154748
Set type: genes differentially expressed between conditions of a GEO RNA-seq study

Up-regulated or higher (250):
Abcc9, Abhd6, AC149090.1, Acot6, Adh1, Adh7, Adm2, Afap1, Afdn, Aldh1l2, Alx4, Amotl1, Amotl2, Amy1, Ank2, Ankrd6, Aox1, Apbb2, Arf4, Arhgef5, Atp10d, Atp1b3, Atp6v0c-ps2, Atp6v0e2, AU021092,
Bace1, BC002163, Bmp3, Bmp4, Bmp7, Bmp8a, C1qtnf7, Cadm1, Calu, Capza1-ps1, Cartpt, Castor2, Ccdc157, Cd109, Cd1d1, Cd300ld2, Cdc42bpa, Chd5, Chmp4c, Chst11, Chsy3, Clcn6, Clcnka, Clec16a, Clstn1,
Cnr1, Creb3l2, Ctnnd1, Cttnbp2, Cyb5r2, D630045J12Rik, Dcaf4, Dip2c, Disp1, Dlg5, Dlx5, Dlx6, Dmp1, Dnajc25, Dock1, Dock9, Dst, Dync1i1, Dynlt1b, Dysf, Efr3b, Egr3, Eno1b, Enpp1, Epn2,
Ermard, Etv5, Eya4, Fam3c, Fam98a, Fbxo28, Fermt2, Fign, Fkbp14, Flt1, Fstl1, Fubp3, Fyco1, Gabrb2, Galnt5, Garnl3, Garre1, Gdpd3, Gm10036, Gm10167, Gm11735, Gm12901, GM13225, Gm13230, Gm14150,
Gm14292, Gm2539, Gm37240, Gm5855, Gm5900, Gm6594, Gm7125, Gm7334, Gm8038, Gm8199, Gm8730, Gm9625, Gpt2, Gramd2b, Grb10, Gstz1, Gtf2ird1, H2af-ps2, Hid1, Hivep3, Hoxa10, Hoxc8, Hoxd8, Ibsp, Ift20,
Irx3os, Jkamp, Klrc3, Lama4, Lgr6, Lix1l, Lman1, Lmbr1, Loxl3, Lurap1l, Luzp1, Magi1, Map1b, Mcc, Mical2, Mid2, Mllt6, Pfn2, Mpv17l, Msrb3, Mylk, Myo1b, Naalad2, Nab2, Nav1,
Ncmap, Ndrg4, Nes, Nfia, Ngef, Nid2, Nkd2, Notum, Nphp1, Nrbp2, Osr1, Oxct2a, P4ha1, Papss1, Papss2, Pard3, Pcsk5, Pdgfa, Peg3, Plekha5, Plod2, Rbp7, Ppp1r26, Prdm16, Prickle1,
Prkce, Pkd2, Prpf40b, Prr15, Prrx1, Ptpn21, Ptprg, Ptprm, Pxdc1, Pygo1, Pyroxd2, Rap1gap, Rapgef4, Raph1, Rnf24, Rnps1-ps, RP23-313J14.7, Rps2-ps10, Rps3a2, Rrbp1, Sec16b, Sec61a2, Sema3d, Sema6a, Shox2,
Skida1, Slc12a7, Slc1a4, Slc23a2, Slc2a13, Slc35f6, Slc39a13, Slc39a14, Slc41a2, Slc45a3, Slc4a4, Slc7a3, Slc9a4, Sobp, Spaca6, Spin4, St6galnac1, St6galnac2, St7, Stc2, Stox2, Tanc2, Tbx15, Tcaf1, Tceal8,
Tg, Thsd4, Tincr, Tmcc3, Tmem181b-ps, Tmem45a, Tmem63b, Tmem8b, Tmt1a2, Trim44, Trpv4, Tshz1, Tspyl4, Ttc28, Tulp3, Ubiad1, Uggt2, Wnt5a, Wwc2, Yap1, Zfp365, Zfp9, Zfp983, Zfp993, Zhx3

Down-regulated or lower (250):
Dhrs9, Ltb4r1, Tnfrsf21, Arhgap9, Gsr, Grk6, Stxbp2, Plcb2, Chi3l1, Arg2, Eno1, C5ar1, Iqgap2, Lrg1, Glrx, Hmgn2, Rin3, Rap1gap2, Itgal, Il16, Dgat2, G6pdx, Lsp1, Arid3a, Ltf,
Map3k9, Pgd, Cotl1, Coxfa4l3, Glipr2, Clec4e, Msra, Celsr3, Fam107b, Pot1b, Il18rap, 4930438A08Rik, Gtse1, Taldo1, Itgam, Mmp25, Gm7694, Sema4a, Trim10, Tmem164, AB124611, Ccdc88c, Fgr, Clic1, Ppp1r3d,
Vav1, Arhgap45, Wfdc21, Plbd1, Plk1, Nfe2, Gadd45a, Rgs14, Rab3d, Myl12b, Psd4, Ncf4, Pilrb1, Nrros, Ankrd22, Myo1g, Aqp9, Zfp217, Cln3, Kcnab2, Slpi, Ugt1a7c, Tgfbi, Gucd1, S100a6,
S100a9, Tkt, Cfap43, Trem3, Pilra, Sh3bgrl3, Pfkfb4, Glipr1, Napsa, Mapkapk3, Slc68a1, Flot2, Pygl, Prom1, Pglyrp1, Emilin2, Rassf5, Lmnb1, Coro1a, E2f2, Nbeal2, Gpi1, Krt80, GM14548, Cdk2ap2,
Hhex, Atp1a3, Milr1, Csf2rb, Pnkp, Pld4, Hdc, Acp3, Cd300lb, Rnf130, Camp, Cytip, Sorl1, Card9, Tmc8, Rnps1, Vsir, Dgat1, Tor4a, Abca7, Tnfaip8l2, Cpne2, Padi4, Lcp1, Ikzf1,
Serpinb1a, 6430548M08Rik, Capn1, Ngp, Ift140, Cd300a, Rab11fip1, Slc16a3, Kif22, Rgs19, Ifitm6, S100a11, Itgb2, Hsd11b1, Gda, Ripor2, Rasgrp4, 9830107B12RIK, Akna, Mlst8, Anxa1, Nfkbid, S100a4, Siglece, Limd2,
Lbp, Tmem131l, Pirb, Wfdc17, Znf41-ps, Ggt1, Prss34, Fes, Tyrobp, Bub3, Plscr1, Diaph1, Pik3cd, Aacs, Sash3, Pram1, Degs1, AC182748.2, Il17ra, Parvg, Alox5ap, Ncf1, Rab27a, Slc2a3, Sephs2,
AI467606, Dock2, Fam217b, Apobr, S100a8, Gpr160, Lcn2, Lgals3, Slfn14, Fut7, Cd177, Flot1, Cdkn2d, Gyg1, Adpgk, Hp, Plp2, Rps6ka1, Unc13d, Gmfg, Sqor, Dmxl2, Csf3r, Grk2, Nckap1l,
Arpc3, Arhgap25, Arpc4, Baiap3, Nlrp12, IL1F9, Lyz2, Arhgdib, Fcgr3, Gsdme, Gm4956, Mgst1, Ighv1-84, Irak4, Tmem154, Trem1, Hcls1, Cdc42se1, Gmip, Ccr3, Sfxn5, Rab32, Plcg2, Pi16, Sh2d5,
Mrgpra2b, Cks2, Anxa11, Emb, Gm6750, Nfam1, Laptm5, Zfp992, Kifc5b, Fmo5, Ptpn6, Hk3, Tarm1, Tbc1d2, Cxcr2, Rac2, Eps8l1, Fmnl1, Myo1f, Selplg, Ncf2, Alox5, Mcemp1, Lin28a, Relt
